# BRD-K00627859_-666_HEPG2_6.0_h_10.0_um

Organism: Homo sapiens
Source: Harmonizome dataset LINCS L1000 CMAP Signatures of Differentially Expressed Genes for Small Molecules
Set type: small molecule perturbation
Association: gene-small molecule associations by differential expression of gene following small molecule perturbation
Measurement: gene expression by L1000 assay

Increased expression (78):
1060P11.3 ABHD4 AKR1B1 ALOX5 ANXA1 BASP1 CADPS2 CAV2 CDKN1C CDKN2A CEP70 COL4A5 CSTA CYBB CYP1B1 EPHX1 FCER1G FCN1 FGF13 FIS1 FOXO4 FXYD6 GPRASP1 GRN GULP1
GUSBP11 HNRNPD IFI44L IGFBP2 IGHM IGKV4-1 IGLV2-23 IKZF1 ISG15 ITM2A JCHAIN KCNS3 KRT7 LDHB LTF LYN MEF2C MNDA MX1 NEFH NEFL NR1H2 NR2F2 NTS OLFM1
OLFM4 OPN3 PDGFA PNMA8A PRKAR2B PTN RTN1 S100A6 S100A8 S100A9 SCGB2A2 SCPEP1 SEPTIN6 SH2B3 SLC1A1 SLC25A14 SNAP25 SYT1 TCFL5 THEMIS2 TNFSF10 TPM2 TRIB2 TRIM2 UCHL1
VAMP1 VLDLR WASF1

Decreased expression (33):
TM4SF1, APOH, PPP1R3C, ADGRG6, SERPINE1, CA12, ECM1, CRIP1, ABLIM1, TF, MAP4K4, FLG, POSTN, SLC2A1, EPHA2, SRSF1, KPNB1, AHNAK2, IL1R2, PRR7, DARS1, TLCD3A, KRT1, CCN2, THBS1,
FERMT1, DICER1, DLC1, FGFR3, CCN1, ABL1, SLC38A1, DKK1
